Organism: Homo sapiens
Source: CM4AI KOLF21J CRISPRi Gene Perturbation Atlas, Harmonizome

Up-regulated genes (218):
MYH8, BCL2L15, AQP9, GOLGA8O, GOLGA8K, AREG, EVA1A, DDX53, ARMC10, ANKRD42, MAPK11, NR1H4, SLC9C1, C1orf105, GUCA1A, CEBPE, ALOXE3, ABCC9, PARP3, TBC1D21, SMLR1, LIPJ, NAB1, BMP5, GCM2,
FCER2, TSPAN19, RBMXL2, PDE7B, THSD8, SAA4, DQX1, PNMA6F, KLHL30, CGB3, LDHC, AIFM3, NPIPB8, GASK1B, LAIR1, CORO6, CCDC27, PCDHGA12, CRX, MUC22, CLEC2A, TNIP3, MSLN, APOL1, TTLL8,
KLK3, VEGFD, OTOP3, INO80D, NMUR2, LRTM2, GNG5B, PLB1, TGIF2, AMH, DCTD, SLC26A1, SPPL3, ARSF, BLM, SPAM1, MAGED4, SIRPG, HNF1B, ANXA1, LRRC63, EXTL1, CGAS, C2CD4B, OR2L2,
FAM186B, GOLGA8M, CD27, PCDHB6, IGFL3, SPNS3, NT5C1B, CREB5, CLRN2, STON2, SRBD1, CEP290, CLCNKB, GJA3, GALNT11, CLCNKA, PPARA, GP1BB, POU5F1B, PLCB3, PCDHB16, NRSN1, SNPH, SIRAL1, BHMT,
PLCXD1, DMRTC1B, LMOD3, GLRB, PDK4, TRPM1, GBA3, DCDC2, FGD2, TBXT, TMEM72, DTWD1, PDILT, SOHLH1, TSPYL6, SST, TFEC, KLK12, PRRX1, ZNF492, ASPN, NUTM2B, SLC17A3, NAV3, BHMT2,
IFNK, CATSPER1, DCST1, SLC22A31, OR5H2, PODN, SLC34A1, CACNG3, ESRRB, FOXS1, LRG1, NOTUM, RAPGEFL1, ZG16, ZIC4, ABCA8, CNTNAP4, KIF19, SLC2A5, GPT, CACNG1, KLHL41, CFAP221, ADCY7, FBXO39,
VAV3, RXFP2, ANO4, IL1RN, ZNF728, TNFSF18, OSBPL6, ACSM5, CACNA1C, CLEC6A, WT1, TIMP3, ANXA2R, WEE1, PNMA5, SHE, MAST4, SERPINA12, APOBEC1, FGF8, LRIT1, SLC32A1, DDC, CASQ1, NSF,
ZNF473, LOC124904411, ARHGAP39, KLHL34, LBX2, HRH4, SLCO2B1, MSMP, MAB21L4, PIK3R6, MPIG6B, KLHL17, GPLD1, CRH, ABCG5, HBB, DOK7, BTBD16, MORC1, OXER1, CLEC5A, CD69, ACTA1, PTPRH, PRSS55,
ZNF846, NKX6-2, LONRF3, CXorf58, CLSTN3, OC90, BFSP2, TEKTL1, NPPA, GLYAT, LAMB3, CCN5, NAGA, SAMD7, PIH1D2, SH2D3A, IRAG2, GIPC3

Silenced gene: CYB5A
